Gene list: Artemether_SW 900
Species: Homo sapiens
Database: Harmonizome dataset Tahoe Therapeutics Tahoe 100M Perturbation Atlas
Description: Artemether perturbation in SW 900 cell line (Tahoe Therapeutics)
Set type: drug perturbation
Association: gene-drug perturbation associations by differential expression of gene following drug perturbation
Measurement: gene expression by RNA-seq

Increased expression (100):
- PTGS2 (prostaglandin-endoperoxide synthase 2)
- CANX (calnexin)
- NAMPT (nicotinamide phosphoribosyltransferase)
- GBE1 (1,4-alpha-glucan branching enzyme 1)
- PLOD2 (procollagen-lysine,2-oxoglutarate 5-dioxygenase 2)
- CXCL8 (C-X-C motif chemokine ligand 8)
- P4HA1 (prolyl 4-hydroxylase subunit alpha 1)
- AHR (aryl hydrocarbon receptor)
- TPR (translocated promoter region, nuclear basket protein)
- HSP90AB1 (heat shock protein 90 alpha family class B member 1)
- SOD2 (superoxide dismutase 2)
- HSP90B1 (heat shock protein 90 beta family member 1)
- BIRC6 (baculoviral IAP repeat containing 6)
- FNDC3B (fibronectin type III domain containing 3B)
- MYH9 (myosin heavy chain 9)
- CD109 (CD109 molecule)
- PGK1 (phosphoglycerate kinase 1)
- COPA (coat protein complex I subunit alpha)
- FAM13A (family with sequence similarity 13 member A)
- SEC23A (SEC23 homolog A, COPII component)
- TRIO (trio Rho guanine nucleotide exchange factor)
- RBPJ (recombination signal binding protein for immunoglobulin kappa J region)
- SUCO (SUN domain containing ossification factor)
- TBC1D8 (TBC1 domain family member 8)
- CRIM1 (cysteine rich transmembrane BMP regulator 1)
- SEC31A (SEC31 homolog A, COPII component)
- PABPC1 (poly(A) binding protein cytoplasmic 1)
- UBR5 (ubiquitin protein ligase E3 component n-recognin 5)
- TMSB4X (thymosin beta 4 X-linked)
- ZC3H11A (zinc finger CCCH-type containing 11A)
- PRRC2C (proline rich coiled-coil 2C)
- ARL6IP1 (ARL6 interacting reticulophagy regulator 1)
- TTC3 (tetratricopeptide repeat domain 3)
- HUWE1 (HECT, UBA and WWE domain containing E3 ubiquitin protein ligase 1)
- CALU (calumenin)
- BZW1 (basic leucine zipper and W2 domains 1)
- SPTBN1 (spectrin beta, non-erythrocytic 1)
- APLP2 (amyloid beta precursor like protein 2)
- AFDN (afadin, adherens junction formation factor)
- PLIN2 (perilipin 2)
- GOLGA4 (golgin A4)
- APP (amyloid beta precursor protein)
- RICTOR (RPTOR independent companion of MTOR complex 2)
- DYNC1H1 (dynein cytoplasmic 1 heavy chain 1)
- ESYT2 (extended synaptotagmin 2)
- STC2 (stanniocalcin 2)
- PPFIBP1 (PPFIB scaffold protein 1)
- HILPDA (hypoxia inducible lipid droplet associated)
- RNF145 (ring finger protein 145)
- BNIP3L (BCL2 interacting protein 3 like)
- INSIG2 (insulin induced gene 2)
- CDC73 (cell division cycle 73)
- YWHAZ (tyrosine 3-monooxygenase/tryptophan 5-monooxygenase activation protein zeta)
- HSPA5 (heat shock protein family A (Hsp70) member 5)
- ENO1 (enolase 1)
- LRRFIP1 (LRR binding FLII interacting protein 1)
- ERRFI1 (ERBB receptor feedback inhibitor 1)
- NPM1 (nucleophosmin 1)
- PAFAH1B1 (platelet activating factor acetylhydrolase 1b regulatory subunit 1)
- HELZ (helicase with zinc finger)
- BASP1 (brain abundant membrane attached signal protein 1)
- ABCA1 (ATP binding cassette subfamily A member 1)
- OGA (O-GlcNAcase)
- ACBD3 (acyl-CoA binding domain containing 3)
- FBXL5 (F-box and leucine rich repeat protein 5)
- MARCHF6 (membrane associated ring-CH-type finger 6)
- LOC112694756 (uncharaterized LOC112694756)
- PRELID2 (PRELI domain containing 2)
- GPC6 (glypican 6)
- SNX13 (sorting nexin 13)
- KDM3A (lysine demethylase 3A)
- TXNIP (thioredoxin interacting protein)
- YME1L1 (YME1 like 1 ATPase)
- AP3B1 (adaptor related protein complex 3 subunit beta 1)
- NDRG1 (N-myc downstream regulated 1)
- PTPN14 (protein tyrosine phosphatase non-receptor type 14)
- MAP4K4 (mitogen-activated protein kinase kinase kinase kinase 4)
- TMF1 (TATA element modulatory factor 1)
- MARK3 (microtubule affinity regulating kinase 3)
- MAPKAPK2 (MAPK activated protein kinase 2)
- LDHA (lactate dehydrogenase A)
- ANKRD28 (ankyrin repeat domain 28)
- HIF1A (hypoxia inducible factor 1 subunit alpha)
- RERE (arginine-glutamic acid dipeptide repeats)
- CTBP2 (C-terminal binding protein 2)
- SQSTM1 (sequestosome 1)
- NR3C1 (nuclear receptor subfamily 3 group C member 1)
- GFPT1 (glutamine--fructose-6-phosphate transaminase 1)
- CTSA (cathepsin A)
- RB1CC1 (RB1 inducible coiled-coil 1)
- MAP3K2 (mitogen-activated protein kinase kinase kinase 2)
- CADM1 (cell adhesion molecule 1)
- CEP350 (centrosomal protein 350)
- UBR4 (ubiquitin protein ligase E3 component n-recognin 4)
- CLTC (clathrin heavy chain)
- LAMC1 (laminin subunit gamma 1)
- USP34 (ubiquitin specific peptidase 34)
- VCL (vinculin)
- ANKRD17 (ankyrin repeat domain 17)
- LIFR (LIF receptor subunit alpha)

Decreased expression (100):
NRG1 HMGA2 FTL TMSB10 MT2A RPLP1 S100A6 IFI27 ASPH RPS6 SYT1 FN1 RPS8 RPL35A RPL37A RPL28 PKM ZC3HAV1 RPL26 RPL9 RPL34 TPT1 RPL23 RPS12 KCNQ5
RPL37 IFI6 RPL36 RPS16 RPS25 RPS19 RPS21 RPS24 RPLP2 IER3 RPL31 RPS29 RPL30 RPS27 TMEM165 HSP90AA1 PTMA STAT1 EGR1 NTN4 HMGA1 RPL11 RPS20 RPL38 PLCB1
S100A10 RNF213 MAP1B RPL12 TSC22D1 SP100 IFI44L ATP5F1E GLIS3 SEPTIN9 RPL18 RPL19 S100A9 PLSCR1 PHLDA1 LOC102724023 ACTG1 GNAS NRP1 RPS2 RPS11 IFI16 RPS14 ETV1 MX1
LMNA HLA-B RPS5 BICD1 RPL21 PPDPF DNAH5 RPL35 RPS23 HLA-A CCND1 RPL8 PRH1 IFITM3 RPS15 MAP1LC3B RPS3 TOMM7 RPS17 ITGA3 MX2 ANKRD12 CYP1B1 RPS10 SOX4
